CPC006 HCC15 6H-promazine hydrochloride-10.0
Homo sapiens, Enrichr library LINCS L1000 Chem Pert

Set type: genes differentially expressed after treatment with a drug or compound
Resource: https://clue.io/

Up-regulated or higher (57):
ABI2, ACAA2, AHCYL2, ARFIP1, ARID4B, ARID5B, ASB4, ATP2C1, BAZ2A, BTBD2, C5, CAPN10, CCDC91, CCKAR, CCNB2, CDH3, CDK10, CEP85, CFAP68, COPZ2, CRBN, CRYZ, CWC25, CYP1A2, DNASE2,
GJB5, HACD3, HTR3A, HUNK, HUS1, IFNA14, IL16, IL27RA, ITPR1, LGI1, MAP2K2, NPAS2, NPHP4, P2RY2, PARP1, PLSCR2, PRR14, PSG3, PWP1, RFX1, RNASEH2A, RRN3, SFRP1, SKIC2, SLC29A1,
SLC30A10, SYNRG, TM6SF1, TRIM13, UBR7, YME1L1, ZNF768

Down-regulated or lower (31):
- ABHD2 (abhydrolase domain containing 2, acylglycerol lipase)
- ACYP2 (acylphosphatase 2)
- ADGRB1 (adhesion G protein-coupled receptor B1)
- AKR1B1 (aldo-keto reductase family 1 member B)
- ANO10 (anoctamin 10)
- ARFRP1 (ARF related protein 1)
- ASIC2 (acid sensing ion channel subunit 2)
- ATXN7L1 (ataxin 7 like 1)
- BAHD1 (bromo adjacent homology domain containing 1)
- CARMIL1 (capping protein regulator and myosin 1 linker 1)
- CCDC22 (CCC complex scaffolding subunit CCDC22)
- CCNF (cyclin F)
- CEACAM5 (CEA cell adhesion molecule 5)
- CENPN (centromere protein N)
- CIB2 (calcium and integrin binding family member 2)
- CLDN7 (claudin 7)
- CNTFR (ciliary neurotrophic factor receptor)
- CRHR1 (corticotropin releasing hormone receptor 1)
- DEPDC5 (DEP domain containing 5, GATOR1 subcomplex subunit)
- DHRS12 (dehydrogenase/reductase 12)
- DNPH1 (2'-deoxynucleoside 5'-phosphate N-hydrolase 1)
- EBF2 (EBF transcription factor 2)
- ETV5 (ETS variant transcription factor 5)
- GCAT (glycine C-acetyltransferase)
- GPAA1 (glycosylphosphatidylinositol anchor attachment 1)
- H2AC11 (H2A clustered histone 11)
- HEATR1 (HEAT repeat containing 1)
- LMX1B (LIM homeobox transcription factor 1 beta)
- PGRMC1 (progesterone receptor membrane component 1)
- SLC25A16 (solute carrier family 25 member 16)
- SNHG20 (small nucleolar RNA host gene 20)
